Organism: Homo sapiens
Source: Enrichr library LINCS L1000 CRISPR KO Consensus Sigs
Set type: genes differentially expressed after knockdown, knockout, mutation or overexpression of the named gene
Resource: https://maayanlab.cloud/sigcom-lincs/#/Download

Up-regulated or higher (240):
STAT1, RHOC, LCK, AIM2, BMP2, TCAF1, TMED5, NDNF, SLAMF7, LAMC1, ANXA6, PAPOLG, MAN2A1, CHPT1, PTPRK, SMC1A, CBS, SEL1L, IFI27, MICAL2, RCN1, HLF, LAMA4, SPRED2, XBP1,
FOXE1, TAGLN, ST6GALNAC2, GNG12, PFKP, CRELD2, ADM, NBPF10, NBAS, PSD3, BST2, STS, MACF1, RELB, SPOCK1, SMAD3, IGFBP4, IFI44L, WASF2, SERTAD2, GCC2, RHOB, MZB1, FCGBP, RCBTB1,
SPRY2, LY75, PPIB, XAF1, ACKR3, KRT14, XPOT, NTRK2, SLC39A8, FNDC3B, GSDME, TBC1D31, KDM6A, PCK2, LGALS3BP, TSC22D1, CHST2, SIRT3, IGSF3, DDX60, PACSIN2, TTC19, PEG10, SLC35D1, PIEZO1,
HERPUD1, IFI6, SH3TC1, GLS, PFKL, UBE3B, SHMT2, NEFH, CCN1, MMP10, ERAP1, CA4, MMP12, VLDLR, COL4A5, IFI35, NDRG1, GRB10, PRSS23, SSX1, SVIL, ADGRG6, MAGEA3, GSPT2, RTCA,
CLPX, MSRB2, GPM6B, FEZ2, GRK5, ISG20, NID2, CYP27B1, PIGR, COL4A1, PSAT1, GSTM3, LIPG, S100A7, COL6A3, STC2, TMEM131, PTGER4, TTC3, PXDN, GALNT2, WFDC1, IFI16, LAMP3, LAMB1,
ASS1, PAPSS2, EPB41L4B, ZEB1, CTNNAL1, RAPGEF2, TFF1, RBM47, TNC, ATP6V1G1, WIPI1, TIMM9, CST7, NRIP1, SLC2A1, CREB3L2, DKK1, FERMT2, AFF1, LRP8, FLNB, HSPA13, PTTG1IP, SORD, ENPP1,
TCTA, DDIT4, CHAC1, PI3, ARMCX3, FBXO21, FEZ1, PRSS21, GALNT7, IFI44, CXCL11, CASP10, FN1, COL4A2, SLC7A11, MMP1, TCEAL4, NAV2, PALLD, KCNAB2, ZNHIT6, FLT3, GBP1, FKBP11, APOL6,
TGFBR3, HK2, POSTN, RBP4, TTC39A, FHL2, SIK1, SPRR1B, ANKRD36, CAMK2N1, PLPP3, MMP3, CRK, SELENBP1, COL5A2, TG, CSGALNACT1, CD96, MTR, CDKN1A, CSRP1, TRAM2, HPRT1, KLF9, ATP2A3,
DSC2, PUDP, RCAN1, SBF1, SLC16A6, AGR2, CCN2, SRGN, CLIC4, PLAC8, GALNT10, CD52, GNPTAB, DMD, OPN3, JCHAIN, FNDC3A, SLC25A24, SLC1A4, ARHGEF2, MTHFD2, KIF21B, TFAP2C, TGOLN2, SLC5A6,
ADCY9, RASA1, SPG11, DUOX2, ALG13, ID3, MYB, ASNS, TARBP1, MPRIP, PJA2, CD55, NELL2, CELF2, CA12

Down-regulated or lower (247):
SFRP4, GRIA2, DACH1, CD14, ZFP36L1, ATP5ME, PPP1R14B, ATG4B, PCOLCE2, CLU, RPP30, ADIRF, CMTM6, CNR1, TULP3, MDK, BSCL2, TNNI2, TEX10, ACAT2, LPL, JMJD6, CD36, IGFBP2, ISOC2,
S100A4, CYCS, RAI2, SC5D, PLCB3, HOXB2, FXYD1, MMP7, COQ8A, RAF1, WBP11, INSIG1, LAMP5, CRIP2, FCN1, TRMT112, POLE2, UGT2B28, SINHCAF, LDB3, C3, FCER1G, CLDN10, PUF60, GTPBP8,
SCD5, ASPN, TECR, PAFAH1B3, CHP1, ERG28, MLF2, BAD, GPM6A, RPA3, DNALI1, LSM3, PLBD1, MUC4, CDH2, NRGN, MS4A6A, LYN, A2M, MEIS2, FILIP1L, PTMS, WBP1L, TOB1, HIGD2A,
RGS19, IPO13, WASF1, ANPEP, AHCY, UBE2S, CA2, WFDC2, TNFAIP6, GLB1L2, TLN1, AQP9, ATP6V1B1, PDGFRL, DNM1L, RETREG1, RAMP1, POLR2H, GRB7, ELK3, RPS4Y1, LCN2, TNNT1, OTUB1, GINS1,
PKM, BAG3, MUC16, AKR1C2, ZDHHC6, SYBU, BBOX1, NSDHL, SCNN1A, TRIM28, RGS5, SERPINF1, MSLN, SNRPB, CP, MLLT11, PODXL, ATP5MG, RPN1, RPS5, TKT, RNASE1, SCD, FADS2, TM7SF2,
MLF1, CHN1, FASN, QPCT, TRHDE, MMP9, PENK, PTPRE, LYPD1, CTSH, LAT2, ASRGL1, ENPEP, GULP1, RPS9, TPPP3, GTF3A, GPX1, EIF5, TUBB4B, CST3, NMU, CKS2, PCNA, CLEC11A,
EMX2, LMO2, HP, PTGER3, FOLR1, HMGB3, TYROBP, TADA3, NPTX2, IGF1, PRUNE2, NME7, NDRG2, TMEM14B, CRLF1, GRAMD1C, VCAN, POLB, CFB, PFDN5, MPO, LY86, KDM5D, MYL6B, FGFR3,
RFC4, TPD52L2, CTSV, MTCH2, F13A1, PARD6A, PHF1, BPIFA1, SPINK1, WIF1, SIVA1, MCM7, CDCA4, UBL5, S100A2, TMEM176B, CETN2, MAP3K7CL, LRRC17, SOX17, PXMP2, CCNB2, ARL3, ZDHHC11, CD4,
CTSZ, TIMP1, CCL21, MAFB, GLRX5, COPS7A, TMT1A, FPGS, TUBB2A, SQLE, EEF1D, GAL, IL10RA, TESC, GSTA1, DEFA4, AKR1C1, BCL6, UCP2, ZNF91, CDC42, DHCR24, RNF167, CCL20, DHCR7,
BAG6, TSPAN12, GATM, BCHE, RARRES2, POP7, CXCL14, RNASE2, DDX39A, LGALS3, ADIPOR2, AKR1C3, PDLIM2, PGC, PID1, ARF5, EPHX1, SORBS3, UBR7, BANF1, TMEM176A, UCHL1

Gene list: ALDH18A1
